LJP006 MCF10A 3H-sirolimus-10
Homo sapiens, Enrichr library LINCS L1000 Chem Pert

Set type: genes differentially expressed after treatment with a drug or compound
Resource: https://clue.io/

Up-regulated or higher (40):
AKR1C1, AKR1C2, ANPEP, AUTS2, AZGP1, BASP1, BTG1, CBR3, CCNG2, CLU, COTL1, DLK1, DSP, FN1, GATA3, GPX3, HMGCS1, HMOX1, HSPA1A, ID1, ID3, IGFBP2, KIF14, LXN, MARCHF6,
MSMO1, NEAT1, NEFH, NQO1, PPP1R13B, SLC39A6, SLC7A8, TALDO1, TFAP2A, TFF1, TFF3, TGFBI, TGM4, TPBG, TXNRD1

Down-regulated or lower (28):
MAGEA3 PLN BHLHE41 PRKCB RRS1 UGT2B28 SPINK1 ASPN MAGEA6 SSPN RGS2 PRKCH TSPAN8 FXYD2 CNPY3 CLNS1A AREG ETNK1 CASP10 TFRC CCL20 STEAP1 PLAT THAP12 ADO
APOD GRWD1 RSL1D1
